Set: FGFR1
Species: Homo sapiens
Database: Harmonizome dataset LINCS L1000 CMAP CRISPR Knockout Consensus Signatures
Description: fibroblast growth factor receptor 1. The protein encoded by this gene is a member of the fibroblast growth factor receptor (FGFR) family, where amino acid sequence is highly conserved between members and throughout evolution. FGFR family members differ from one another in their ligand affinities and tissue distribution. A full-length representative protein consists of an extracellular region, composed of three immunoglobulin-like domains, a single hydrophobic membrane-spanning segment and a cytoplasmic tyrosine kinase domain. The extracellular portion of the protein interacts with fibroblast growth factors, setting in motion a cascade of downstream signals, ultimately influencing mitogenesis and differentiation. This particular family member binds both acidic and basic fibroblast growth factors and is involved in limb induction. Mutations in this gene have been associated with Pfeiffer syndrome, Jackson-Weiss syndrome, Antley-Bixler syndrome, osteoglophonic dysplasia, and autosomal dominant Kallmann syndrome 2. Chromosomal aberrations involving this gene are associated with stem cell myeloproliferative disorder and stem cell leukemia lymphoma syndrome. Alternatively spliced variants which encode different protein isoforms have been described; however, not all variants have been fully characterized. [provided by RefSeq, Jul 2008] (NCBI Entrez Gene Database, 2260)
Link: https://ncbi.nlm.nih.gov/gene/2260
Set type: gene perturbation
Association: gene-gene associations by differential expression of gene A following perturbation of gene B
Measurement: gene expression by L1000 assay

Increased expression (250):
CA2, SLPI, LTF, DEFB1, RGCC, ATF3, ID3, SIRT3, S100A9, FABP5, PI3, TPM4, CLDN10, BCAT1, S100P, ADD3, MAL, FABP7, CHI3L1, KLK6, STEAP1, CEMIP, SPRR3, CRABP2, H2AC6,
BTG3, ALOX5, S100A7, MMD, LAMP3, PDE4B, NEBL, ANO10, ARID4A, WFDC2, DHRS3, SELL, CSTA, LYPD1, DNAJB9, DAXX, BHLHE41, MUC16, RCAN1, AZIN1, LY6D, LMO2, NCF2, ASAP1, EGR2,
HEY1, AREG, DHRS2, PADI2, KRT13, H1-0, IFI16, LY96, RHCG, MDK, ID1, FOXG1, EMP1, TACSTD2, CHI3L2, IFI44, EVI2A, KLK8, ID4, CYP4B1, ST6GAL1, FGG, SRPX2, MYBPC1, THBD,
C5AR1, SERPINB9, TPBG, KRT14, TARBP1, TFRC, MNDA, KYNU, IL15, CXCL8, LCN2, SCEL, EREG, CD59, BIRC3, BEX4, CXCL12, GDI2, KRT23, MRPL19, TM4SF1, PLAUR, STON1, CHMP1B, CD74,
CRK, MSMO1, POPDC3, VAMP5, EXOC5, S100A8, PLIN3, ALDH3B2, NIBAN1, TNFAIP3, PEA15, RAB13, AK4, FXYD5, LYPLA1, YIPF5, GPM6B, DOK5, CD200, TCEA1, ANXA1, KLK10, TP53I3, ATP6V1H, KRT17,
ETHE1, MDFIC, HSPD1, TM6SF1, MX1, CHST15, DMAC2L, GOLT1B, KLK7, SLC2A5, CNN2, THY1, CD53, LHFPL6, DLK1, CLIC5, EGR3, DNAJC6, SEMA3A, FZD6, CFI, GATM, PRKD3, MYO1C, PITX1,
IFI44L, SH3BGR, BID, TPM2, GGH, TNFSF10, YPEL5, UCHL1, MMP7, HP, PTGES, C1orf54, SH3GLB1, FSCN1, UBE2E3, PLGRKT, ANXA3, ABHD5, FCER1A, SPOCK2, NUDT21, PLVAP, DNTT, SERPINB1, PITX3,
SMCO4, DAZAP2, PSAT1, GPX7, FTO, TRAM1, SERP1, SLN, IDI1, CCK, GNA13, DRC9, CCL22, SPRR1B, SLC7A11, CX3CL1, CBFB, PUF60, PLP1, MRPS16, PLBD1, MAFF, ANPEP, PLCB1, ADGRG2,
RPP40, WIPI1, PFKFB3, GOT1, GABARAPL2, FOSL2, ABI2, PIGP, SLC22A4, MREG, XRCC4, IL1RN, GPC3, CYB5R4, WNT5A, ALCAM, ALDH5A1, APEX1, H1-10, MLF1, ITM2C, BAALC, CSRP2, RNF167, CDKN1A,
RANBP9, ASCC1, CH25H, SLC2A1, MUC5AC, CRIPT, EFEMP1, TMEM45A, GPX1, GMFG, TRIM22, PRPF4, MRPL18, SLC2A3, SYBU, EIF2S2, IL1R2, OLFML2B, HOMER1, CIAO3, RNASET2, SOX11, E2F5, IL6ST, GSTP1

Decreased expression (249):
MAP7, GAPDH, TIMM22, TPSAB1, ZBTB20, TFF3, MYH11, NEAT1, NOTCH2NLA, TGFBR3, CASP10, TFF1, APOD, DDAH1, ENPP1, SUV39H1, DEGS1, AGR2, TMEM158, SPINK2, CROCCP2, LONP2, MAOA, GNA11, LSM5,
GALNT11, DKFZP586I1420, LUC7L3, STK26, PMP22, BCHE, REV3L, TENT5A, KANK1, SIDT2, GOLGA8H, PRKCZ, NFAT5, CDC20, PLA2G7, EML3, WFDC1, SLC27A2, ALDH1A1, MTCL1, NBPF10, GATA6, MFHAS1, GUSB, ARHGAP29,
NFATC3, SFTPB, TOX3, SNX1, LGR5, GGT1, FASN, TXNIP, NVL, OSR2, ADCY9, SCGB1D2, CASP2, PCP4, USP7, EFR3A, PDGFRA, PNISR, MAMLD1, SYNE1, MICAL2, SCGB2A2, SLC29A1, USP48, VPS13A,
NOTCH2, CTBP2, PRR11, COL4A5, LIPG, PILRB, PHACTR2, BRD2, RUFY3, NOP53, ATP8A1, XYLT1, GOLGA8A, CCL19, HOXC6, SLC35D1, LPCAT1, PLCB3, LGALS1, ZNF160, OLFM4, DCLK1, FIS1, SAFB2, NUP210,
REG3A, SCAF4, PRP4K, RXRA, CGA, AMIGO2, TBL1X, GUSBP3, ADGRF5, SKIC2, ZZEF1, NAA40, NXN, NOTCH1, KLC2, HIRA, RPS4Y1, SMTN, RPRD2, PAXIP1, PRC1, UGT2B17, EPCAM, FBXW12, FAM13B,
CPS1, RRBP1, PPP3CA, WASL, NSUN5P1, LRP5, HDC, AVL9, CALD1, BBX, TENM1, PFKL, MMP1, AKR7A2, CAMKK2, ADARB1, NPR3, ANAPC2, LRP8, KCND3, HOXC10, KDM5D, ZMIZ1, SLC3A1, CHN2,
SPINK4, ING3, RNASE1, REPIN1, CLCA1, KANK2, MAPK8IP3, CCL8, UGT2B15, MUC2, BAZ2B, PDXDC1, CCNL2, INSM1, GSE1, SNRNP70, SDF4, CDK13, REG1B, CDH17, SRRM2, PLA1A, KLRK1, IGHMBP2, ZNF721,
UXT, PDGFC, ADAMDEC1, DIP2A, DDX17, SKP2, BASP1, ADAM9, EFHD2, ACTG2, MYLIP, FNDC3B, GRAMD4, TXLNA, POSTN, TOB2, HIP1R, SCUBE2, NME3, RHOBTB3, DNMT1, IKZF1, MLPH, STX3, PLOD2,
CAMK2B, MAP3K5, ZDHHC11, CMTR1, TBX3, AKR1B1, CYP1A2, IGF2BP3, KLF3-AS1, CFP, GATA2, CYP3A4, CRHBP, FAM50A, GSTT1, STK25, ESR1, TSC2, SLC4A2, MATN2, JUND, C6, KCNN2, TPCN1, GGTLC1,
TRIM37, SUGP2, CCZ1B, OSBPL10, DHX15, NEUROD1, LGR4, CRY1, CLDN3, ATP8B4, UBR4, UBR2, SRSF10, LSS, BCAT2, IPO9, TSPAN12, SDC3, HOPX, ARHGEF40, PLD3, SMAD7, MTA1, AKT1
